SHOX2
Homo sapiens, Harmonizome dataset CM4AI KOLF21J CRISPRi Gene Perturbation Atlas

short stature homeobox 2. This gene is a member of the homeobox family of genes that encode proteins containing a 60-amino acid residue motif that represents a DNA binding domain. Homeobox genes have been characterized extensively as transcriptional regulators involved in pattern formation in both invertebrate and vertebrate species. Several human genetic disorders are caused by aberrations in human homeobox genes. This locus represents a pseudoautosomal homeobox gene that is thought to be responsible for idiopathic short stature, and it is implicated in the short stature phenotype of Turner syndrome patients. This gene is considered to be a candidate gene for Cornelia de Lange syndrome. Alternative splicing results in multiple transcript variants. [provided by RefSeq, Jul 2009] (NCBI Entrez Gene Database, 6474)

Set type: gene perturbation
Association: gene-gene perturbation associations by differential expression of gene A following perturbation of gene B
Measurement: gene expression by RNA-seq

Increased expression (217):
PRSS55, POSTN, REN, PLGLB1, UNC93A, TMIGD1, IL1A, INSRR, CH25H, CLCNKB, SPI1, SP100, CNTF, CT55, TMPRSS3, MYL10, OPN5, MYOCOS, GDPD4, MMP26, SYT5, CD34, C11orf42, RPA4, LRRC8C-DT,
PRSS50, FLACC1, PCDHGB4, GZMA, PLCXD3, MED26, ASB15, CDX2, HTR6, FAM153A, FAM187B, GATA3, ZACN, SRMS, NYAP2, OR8A1, SCGB3A1, GNG13, S100A1, NPIPA8, MUC20, CRYGA, LBX2, TM4SF20, GALR2,
CD68, KCNE1, DIRAS2, TSGA13, SSTR1, RRAD, PDZD9, SCNN1G, PAX8, LYVE1, SSMEM1, ITIH2, IFIT2, PANX3, SPATA46, H1-6, SELP, PTH1R, GBP4, YPEL4, TYROBP, CLDN16, WDR97, H2BC3, DRC5,
H2BK1, H4C12, C20orf204, H4C14, MAJIN, H2AC1, SPEM2, HBG2, ASB11, ODAPH, RNF113B, MIP, SCRT2, CXCL16, CBLN2, FCER2, TRIM63, KLRF1, CDKN2C, SLC2A5, C1QTNF9B, PROZ, MAGIX, SDR16C5, OOSP1,
ALG10B, GLIPR1L2, LOC107986837, NMUR2, DBX2, NGB, CCL27, APLNR, RGS18, POF1B, KCNS1, CYP2A6, KLF2, BPIFB4, SMIM22, CLDN34, CALML5, KIF4B, TCF21, FOSB, HSPB7, ZMYND15, KRT13, KRT14, ZP1,
ERICH6B, WFDC9, CYP2D6, IGIP, KCNA2, IL27, CNR2, EOMES, GOLGA8M, GOLGA8T, PDK4, AGAP2, IL9R, TDRD10, PHOX2A, TRIM50, EMP1, ISL2, RGCC, PROK1, EGR2, CTXN2, LRRC24, MC5R, TWIST1,
ABCD2, GRM6, DMRTC1, GPD1, CHRDL2, GPR179, MAGED4B, MYNN, RP1, CHIA, FOXP3, PTPN7, SMCO3, SLX1B, LIMS3, ABCA13, MAEL, GCSAML, ADGRF5, FGF3, TMEM86A, CYP2C19, DUOXA1, ASAH2, GPR135,
GREM1, RALBP1, UBXN7, DNMT3A, PPP1R14A, PROSER3, CCDC12, MEF2A, RASSF6, UBE2L3, FYRD1, SMIM19, ADAMTSL1, LRRC36, GRIN1, HTR3E, STARD6, FAM228A, CDKL2, GULP1, SEC23IP, CLIC6, KRABD5, PTGS2, ZBTB4,
SEC61B, C8orf33, HPS4, RBM5, INTS3, ECH1, PKMYT1, ASNS, GPSM2, SEPTIN3, FGF13, ADAMTS12, ITSN2, MASTL, NUDT4, CAB39L, PDE8A

Decreased expression (78):
PIH1D2, CCR10, DNAAF8, VRK1, ART1, SPMIP11, MSX1, PTPRQ, FRG1, ALDH4A1, LRRTM1, EPPIN, C5orf47, ADTRP, GMFG, FOXP2, COLQ, STRIT1, ARHGAP40, LOC124903233, TMEM31, CHCHD3, RBM25, NSG2, COX6A2,
PDF, CYS1, TAF7L, PROC, SRP72, ZBTB17, RPUSD2, YIPF5, CRYM, NINJ2, FH, SYTL5, CMIP, WBP2NL, SNX31, MRC2, ALDH9A1, SRPRB, TEX2, FBXO17, MRPS30, CCDC196, GARIN2, BLTP3A, ANAPC5,
CCDC34, SNRNP48, FAM185A, MMD, KCND1, KCNJ10, ABT1, SOD1, DCTD, CSGALNACT2, LIME1, CFAP100, RLN1, NBPF8, BSN, EIF3M, GPCPD1, PURA, UQCC1, GCAT, ARHGAP10, MPP2, COQ10B, PRDM2, TDRKH,
SIMC1, ZFP36L1, MAN1A1
